CPC019 PC3 24H-BRD-K50234570-10.0
Homo sapiens, Enrichr library LINCS L1000 Chem Pert

Set type: genes differentially expressed after treatment with a drug or compound
Resource: https://clue.io/

Up-regulated or higher (100):
MT1G, RER1, C5, FOSL2, WDTC1, CASP1, POLE2, DICER1, GAPDH, KSR1, FN1, FNBP1, CDC40, MTMR7, IGHM, MAP2K2, RAD50, JPT2, HLTF, BSPRY, TSPOAP1, HSP90B1, PSIP1, ZNF586, VWA7,
DOCK6, HSPH1, PTK2B, SMC1A, AMZ2, TADA3, EIF3G, PKP3, SPACA9, LOXL1, CEP57, CCND1, DDX28, ADAMTSL3, ASRGL1, INSL4, ARC, NCR3, HERC6, PKLR, TP53, NPFFR1, HADHA, ATXN10, FOXC2,
TAOK2, KIAA0319, MPIG6B, ANKRA2, UBE2C, RABL6, EML3, PRCP, KLHL21, NR3C2, IRS4, HEBP1, ERLIN1, AK2, CYP2R1, LDB3, HIVEP1, ETV2, EPOR, CCDC59, NPAS2, CENPC, C11ORF48, HNF4G, BAZ2A,
ANP32A, NBR1, ARID1A, CTNS, MELK, PHGDH, CMAS, DPT, EDEM3, APOE, CCL25, ERG, MEIS3P1, H3-3B, BRD7, UBQLN2, NREP, C11orf71, CHMP1B, CAPN11, ADH5, CACNA1B, CDHR1, LAMA1, AAK1

Down-regulated or lower (169):
GPRASP3 GID8 ATP2A3 AQP1 HDAC6 CENPA MAPKBP1 ASMT AMACR ADM CES3 CNOT4 NPRL2 GMPR2 WSB1 ALDOA TSPAN4 CPNE6 FBXO11 COPB2 CLSTN1 CLIC4 MYL9 GABRG2 ZNF821
ZNF862 CTTN F7 CCDC30 ZNHIT2 DHX38 GUCY1A2 ASAP2 ZSCAN18 ASB1 BLOC1S1 DUSP3 AMH CHIC2 DFFB CHN2 TACC2 DEGS1 EPRS1 AMD1 KIFBP APPBP2 CCNK CRB1 CHRNA4
BTN3A1 ATP6V1D CD163 ADRB2 RUVBL1 CHST3 DPY19L2P2 AKAP9 HLA-DRA ACTB ARF1 ASCL1 ARF4 FOLH1 GNB1 AJAP1 HYOU1 CAPRIN1 DAXX CWH43 CCL5 ELAVL1 GRK3 ELK4 KIR2DS5
ZNHIT6 ZSCAN2 AKT1 C2CD2 CLN3 BPIFA1 ZNF83 COASY LAGE3 CLEC1B ALDH9A1 GABPB1-IT1 BCL6 CD84 DNAJC4 ENPP1 FXYD6 GP2 ADAM3A EIF4EBP1 ZSCAN5A CLPP ARHGEF40 CXCL12 ADAM5
CCNC ZNF79 ZNHIT3 AGGF1 CA4 DLEC1 BHLHE40 CDC14B ZMYM2 CNOT7 BABAM2 ATP7A MAGOHB CD86 CALM3 FUT2 MIF FGF12 CLN5 COX7B CAPNS1 JADE2 AK2 LSR CDKN2D
COX7A2 AGXT GABBR1 FLNB CMA1 CHKB ANAPC5 STAT5B FUBP1 ACOX1 AURKA NUP133 BCAR3 CRYBB1 TPD52L2 BAHCC1 KAZN BCLAF1 ZNF783 HESX1 DSP HK3 MTCL1 LINC01565 FADS3
GRB14 ZC2HC1C CARMIL1 CCDC15 GNG5 GABRA5 RBM6 ARHGAP35 BLK FEM1B TIMM17B ALAD TMEM230 ARFGEF1 ARL1 CD47 CPSF7 CASKIN2 TNFRSF21
